Gene list: Trimetrexate_SW 900
Species: Homo sapiens
Database: Harmonizome dataset Tahoe Therapeutics Tahoe 100M Perturbation Atlas
Description: Trimetrexate perturbation in SW 900 cell line (Tahoe Therapeutics)
Set type: drug perturbation
Association: gene-drug perturbation associations by differential expression of gene following drug perturbation
Measurement: gene expression by RNA-seq

Increased expression (100):
- EXT1 (exostosin glycosyltransferase 1)
- TMEM156 (transmembrane protein 156)
- TBC1D8 (TBC1 domain family member 8)
- NRIP1 (nuclear receptor interacting protein 1)
- PLEKHA5 (pleckstrin homology domain containing A5)
- ATP2B1 (ATPase plasma membrane Ca2+ transporting 1)
- CRIM1 (cysteine rich transmembrane BMP regulator 1)
- PTK2 (protein tyrosine kinase 2)
- TRIO (trio Rho guanine nucleotide exchange factor)
- MAP4K4 (mitogen-activated protein kinase kinase kinase kinase 4)
- SMAD3 (SMAD family member 3)
- ABL2 (ABL proto-oncogene 2, non-receptor tyrosine kinase)
- NTN4 (netrin 4)
- SHB (SH2 domain containing adaptor protein B)
- EPS8 (EGFR pathway substrate 8, signaling adaptor)
- RICTOR (RPTOR independent companion of MTOR complex 2)
- DST (dystonin)
- CENPF (centromere protein F)
- VEGFC (vascular endothelial growth factor C)
- CD55 (CD55 molecule (Cromer blood group))
- PPFIBP1 (PPFIB scaffold protein 1)
- TFPI (tissue factor pathway inhibitor)
- CPEB2 (cytoplasmic polyadenylation element binding protein 2)
- ABCA1 (ATP binding cassette subfamily A member 1)
- JMJD1C (jumonji domain containing 1C)
- COPA (coat protein complex I subunit alpha)
- WWTR1 (WW domain containing transcription regulator 1)
- PITPNC1 (phosphatidylinositol transfer protein cytoplasmic 1)
- SMYD3 (SET and MYND domain containing 3)
- NRP1 (neuropilin 1)
- FNDC3A (fibronectin type III domain containing 3A)
- ATP2B4 (ATPase plasma membrane Ca2+ transporting 4)
- HIVEP2 (HIVEP zinc finger 2)
- SVIL (supervillin)
- VCL (vinculin)
- AKAP12 (A-kinase anchoring protein 12)
- SPRED2 (sprouty related EVH1 domain containing 2)
- FAM3C (FAM3 metabolism regulating signaling molecule C)
- NEK7 (NIMA related kinase 7)
- LAMC1 (laminin subunit gamma 1)
- PUM2 (pumilio RNA binding family member 2)
- B4GALT5 (beta-1,4-galactosyltransferase 5)
- SPAG9 (sperm associated antigen 9)
- LTBP1 (latent transforming growth factor beta binding protein 1)
- AREG (amphiregulin)
- TXNRD1 (thioredoxin reductase 1)
- ZC3H12C (zinc finger CCCH-type containing 12C)
- PDLIM5 (PDZ and LIM domain 5)
- RUNX1 (RUNX family transcription factor 1)
- HNRNPA2B1 (heterogeneous nuclear ribonucleoprotein A2/B1)
- GALNT2 (polypeptide N-acetylgalactosaminyltransferase 2)
- TIPARP (TCDD inducible poly(ADP-ribose) polymerase)
- APLP2 (amyloid beta precursor like protein 2)
- HELZ (helicase with zinc finger)
- PRRC2C (proline rich coiled-coil 2C)
- AKAP13 (A-kinase anchoring protein 13)
- SH3KBP1 (SH3 domain containing kinase binding protein 1)
- RAB10 (RAB10, member RAS oncogene family)
- RASAL2 (RAS protein activator like 2)
- RBMS1 (RNA binding motif single stranded interacting protein 1)
- ZFAND3 (zinc finger AN1-type containing 3)
- EIF3A (eukaryotic translation initiation factor 3 subunit A)
- HIF1A (hypoxia inducible factor 1 subunit alpha)
- ASPH (aspartate beta-hydroxylase)
- NR3C1 (nuclear receptor subfamily 3 group C member 1)
- CSNK1A1 (casein kinase 1 alpha 1)
- NFAT5 (nuclear factor of activated T cells 5)
- MKLN1 (muskelin 1)
- ZSWIM6 (zinc finger SWIM-type containing 6)
- MYH9 (myosin heavy chain 9)
- AGPAT4 (1-acylglycerol-3-phosphate O-acyltransferase 4)
- RBPMS (RNA binding protein, mRNA processing factor)
- RNF145 (ring finger protein 145)
- RAB31 (RAB31, member RAS oncogene family)
- SEPTIN7 (septin 7)
- MAP4K5 (mitogen-activated protein kinase kinase kinase kinase 5)
- ADD3 (adducin 3)
- FOXP1 (forkhead box P1)
- ETNK1 (ethanolamine kinase 1)
- PHC2 (polyhomeotic homolog 2)
- SPRED1 (sprouty related EVH1 domain containing 1)
- PICALM (phosphatidylinositol binding clathrin assembly protein)
- ASPM (assembly factor for spindle microtubules)
- UBE2K (ubiquitin conjugating enzyme E2 K)
- PSMD14 (proteasome 26S subunit, non-ATPase 14)
- NPTN (neuroplastin)
- SIK3 (SIK family kinase 3)
- RPS21 (ribosomal protein S21)
- DUSP16 (dual specificity phosphatase 16)
- OGA (O-GlcNAcase)
- ACTN1 (actinin alpha 1)
- WAC (WW domain containing adaptor with coiled-coil)
- UBR5 (ubiquitin protein ligase E3 component n-recognin 5)
- DSCAM (DS cell adhesion molecule)
- SMURF2 (SMAD specific E3 ubiquitin protein ligase 2)
- CUL3 (cullin 3)
- DCAF6 (DDB1 and CUL4 associated factor 6)
- NXN (nucleoredoxin)
- CCDC88A (coiled-coil and HOOK domain protein 88A)
- CORO1C (coronin 1C)

Decreased expression (100):
- FN1 (fibronectin 1)
- NRG1 (neuregulin 1)
- PTGS2 (prostaglandin-endoperoxide synthase 2)
- HSP90B1 (heat shock protein 90 beta family member 1)
- SQSTM1 (sequestosome 1)
- CANX (calnexin)
- NAMPT (nicotinamide phosphoribosyltransferase)
- HLA-B (major histocompatibility complex, class I, B)
- SLC5A3 (solute carrier family 5 member 3)
- PTMA (prothymosin alpha)
- LIMCH1 (LIM and calponin homology domains 1)
- STC2 (stanniocalcin 2)
- PLIN2 (perilipin 2)
- HMGA2 (high mobility group AT-hook 2)
- SCD (stearoyl-CoA desaturase)
- P4HB (prolyl 4-hydroxylase subunit beta)
- NDRG1 (N-myc downstream regulated 1)
- FTH1 (ferritin heavy chain 1)
- SERPINE2 (serpin family E member 2)
- P4HA1 (prolyl 4-hydroxylase subunit alpha 1)
- CYP1B1 (cytochrome P450 family 1 subfamily B member 1)
- EFNA5 (ephrin A5)
- PLOD2 (procollagen-lysine,2-oxoglutarate 5-dioxygenase 2)
- MRPS6 (mitochondrial ribosomal protein S6)
- S100A6 (S100 calcium binding protein A6)
- IGFBP3 (insulin like growth factor binding protein 3)
- TMSB4X (thymosin beta 4 X-linked)
- ERRFI1 (ERBB receptor feedback inhibitor 1)
- GLIS3 (GLIS family zinc finger 3)
- SFTPA2 (surfactant protein A2)
- ZFP36L1 (ZFP36 like 1 zinc finger CCCH-type)
- PDIA3 (protein disulfide isomerase family A member 3)
- CALR (calreticulin)
- GFPT1 (glutamine--fructose-6-phosphate transaminase 1)
- GBE1 (1,4-alpha-glucan branching enzyme 1)
- PDE4D (phosphodiesterase 4D)
- ERO1A (endoplasmic reticulum oxidoreductase 1 alpha)
- RAI14 (retinoic acid induced 14)
- LOX (lysyl oxidase)
- LRRC23 (leucine rich repeat containing 23)
- ENO1 (enolase 1)
- PHLDA1 (pleckstrin homology like domain family A member 1)
- DNAH5 (dynein axonemal heavy chain 5)
- FAM20C (FAM20C golgi associated secretory pathway kinase)
- APBB2 (amyloid beta precursor protein binding family B member 2)
- TENM4 (teneurin transmembrane protein 4)
- RABGEF1 (RAB guanine nucleotide exchange factor 1)
- IFI27 (interferon alpha inducible protein 27)
- HSPA5 (heat shock protein family A (Hsp70) member 5)
- AHNAK (AHNAK nucleoprotein)
- ACTG1 (actin gamma 1)
- EIF1 (eukaryotic translation initiation factor 1)
- FTL (ferritin light chain)
- SOD2 (superoxide dismutase 2)
- RPL35A (ribosomal protein L35a)
- TMEM165 (transmembrane protein 165)
- OSMR (oncostatin M receptor)
- PGK1 (phosphoglycerate kinase 1)
- ATP1B1 (ATPase Na+/K+ transporting subunit beta 1)
- PDIA4 (protein disulfide isomerase family A member 4)
- CADM1 (cell adhesion molecule 1)
- B2M (beta-2-microglobulin)
- TPT1 (tumor protein, translationally-controlled 1)
- IFI16 (interferon gamma inducible protein 16)
- AHR (aryl hydrocarbon receptor)
- SLC25A37 (solute carrier family 25 member 37)
- AHI1 (Abelson helper integration site 1)
- DUSP6 (dual specificity phosphatase 6)
- TGFA (transforming growth factor alpha)
- LOC102724023 (glutamine amidotransferase class 1 domain containing 3B)
- IRF2BP2 (interferon regulatory factor 2 binding protein 2)
- ZMYND8 (zinc finger MYND-type containing 8)
- BNIP3 (BCL2 interacting protein 3)
- ACBD3 (acyl-CoA binding domain containing 3)
- HM13 (histocompatibility minor 13)
- GLUL (glutamate-ammonia ligase)
- ZBTB20 (zinc finger and BTB domain containing 20)
- FRY (FRY microtubule binding protein)
- IRAK3 (interleukin 1 receptor associated kinase 3)
- TPM4 (tropomyosin 4)
- MMP13 (matrix metallopeptidase 13)
- UBC (ubiquitin C)
- HDLBP (high density lipoprotein binding protein)
- ZCCHC7 (zinc finger CCHC-type containing 7)
- IFI6 (interferon alpha inducible protein 6)
- MORF4L2 (mortality factor 4 like 2)
- CALU (calumenin)
- PABPC1 (poly(A) binding protein cytoplasmic 1)
- CTSD (cathepsin D)
- TOMM20 (translocase of outer mitochondrial membrane 20)
- P4HA2 (prolyl 4-hydroxylase subunit alpha 2)
- GNPDA1 (glucosamine-6-phosphate deaminase 1)
- TAS2R14 (taste 2 receptor member 14)
- TNS3 (tensin 3)
- ADAR (adenosine deaminase RNA specific)
- TMED9 (transmembrane p24 trafficking protein 9)
- PAG1 (phosphoprotein membrane anchor with glycosphingolipid microdomains 1)
- RBMS3 (RNA binding motif single stranded interacting protein 3)
- ITGA1 (integrin subunit alpha 1)
- IFITM1 (interferon induced transmembrane protein 1)
